Organism: Homo sapiens
Source: Enrichr library LINCS L1000 Chem Pert
Set type: genes differentially expressed after treatment with a drug or compound
Resource: https://clue.io/

Up-regulated or higher (83):
- LSM14A (LSM14A mRNA processing body assembly factor)
- CA14 (carbonic anhydrase 14)
- CHD8 (chromodomain helicase DNA binding protein 8)
- MTCL1 (microtubule crosslinking factor 1)
- RAD50 (RAD50 double strand break repair protein)
- CA4 (carbonic anhydrase 4)
- PAIP1 (poly(A) binding protein interacting protein 1)
- AQP1 (aquaporin 1 (Colton blood group))
- RASA1 (RAS p21 protein activator 1)
- ADM (adrenomedullin)
- ENPP1 (ectonucleotide pyrophosphatase/phosphodiesterase 1)
- ADAMTS7 (ADAM metallopeptidase with thrombospondin type 1 motif 7)
- SZRD1 (SUZ RNA binding domain containing 1)
- CKB (creatine kinase B)
- DYRK2 (dual specificity tyrosine phosphorylation regulated kinase 2)
- UGCG (UDP-glucose ceramide glucosyltransferase)
- KIAA0319L (KIAA0319 like)
- IMPDH1 (inosine monophosphate dehydrogenase 1)
- ZNF821 (zinc finger protein 821)
- UBQLN2 (ubiquilin 2)
- CALU (calumenin)
- JUN (Jun proto-oncogene, AP-1 transcription factor subunit)
- AURKA (aurora kinase A)
- ECH1 (enoyl-CoA hydratase 1)
- FAM149B1 (family with sequence similarity 149 member B1)
- FGF5 (fibroblast growth factor 5)
- NABP1 (nucleic acid binding protein 1)
- HTR5A (5-hydroxytryptamine receptor 5A)
- NFIB (nuclear factor I B)
- DLEC1 (DLEC1 cilia and flagella associated protein)
- XBP1 (X-box binding protein 1)
- CCND2 (cyclin D2)
- HOMER2 (homer scaffold protein 2)
- C1orf116 (chromosome 1 open reading frame 116)
- KIF5C (kinesin family member 5C)
- H2BC8 (H2B clustered histone 8)
- ATP2B1 (ATPase plasma membrane Ca2+ transporting 1)
- MAP2K5 (mitogen-activated protein kinase kinase 5)
- EI24 (EI24 autophagy associated transmembrane protein)
- SMNDC1 (survival motor neuron domain containing 1)
- NPR2 (natriuretic peptide receptor 2)
- RAB3GAP2 (RAB3 GTPase activating non-catalytic protein subunit 2)
- ATP2B3 (ATPase plasma membrane Ca2+ transporting 3)
- ANGPT2 (angiopoietin 2)
- EZH2 (enhancer of zeste 2 polycomb repressive complex 2 subunit)
- TAF1A (TATA-box binding protein associated factor, RNA polymerase I subunit A)
- ALDH7A1 (aldehyde dehydrogenase 7 family member A1)
- FAM174C (family with sequence similarity 174 member C)
- CTIF (cap binding complex dependent translation initiation factor)
- UTP14A (UTP14A small subunit processome component)
- ZNF83 (zinc finger protein 83)
- APMAP (adipocyte plasma membrane associated protein)
- ZXDB (zinc finger X-linked duplicated B)
- CERS4 (ceramide synthase 4)
- DKK3 (dickkopf Wnt signaling pathway inhibitor 3)
- ANKRD10 (ankyrin repeat domain 10)
- TMEM106C (transmembrane protein 106C)
- CDC14B (cell division cycle 14B)
- BAP1 (BRCA1 associated deubiquitinase 1)
- BCLAF1 (BCL2 associated transcription factor 1)
- BCL7C (BAF chromatin remodeling complex subunit BCL7C)
- CD58 (CD58 molecule)
- AMDHD2 (amidohydrolase domain containing 2)
- INKA2 (inka box actin regulator 2)
- TCERG1 (transcription elongation regulator 1)
- ATXN10 (ataxin 10)
- COL4A6 (collagen type IV alpha 6 chain)
- CARMIL1 (capping protein regulator and myosin 1 linker 1)
- HDAC6 (histone deacetylase 6)
- CAPN10 (calpain 10)
- ARHGAP28 (Rho GTPase activating protein 28)
- EDEM1 (ER degradation enhancing alpha-mannosidase like protein 1)
- ATXN2L (ataxin 2 like)
- CCDC15 (coiled-coil domain containing 15)
- ARHGEF17 (Rho guanine nucleotide exchange factor 17)
- ELAC2 (elaC ribonuclease Z 2)
- ARHGAP35 (Rho GTPase activating protein 35)
- C8orf44 (chromosome 8 putative open reading frame 44)
- P4HA2 (prolyl 4-hydroxylase subunit alpha 2)
- JPT2 (Jupiter microtubule associated homolog 2)
- ZXDC (ZXD family zinc finger C)
- ODR4 (odr-4 GPCR localization factor homolog)
- GZMA (granzyme A)

Down-regulated or lower (60):
ABHD6, ADAM23, ADO, AMOT, AP3S2, ARHGAP25, ATF7IP, ATP6V0C, CACFD1, CASKIN2, CASP3, CDC25B, CDC5L, CDHR1, CENPC, CHIC2, CLEC16A, COPB2, CSN3, CYP2E1, DBR1, DHRS2, DICER1, DKC1, DMAC2L,
DNAH17, DOCK6, EBP, ELAVL1, EML3, EP300, EPS8L1, EZR, FAM193A, FBXL6, FLAD1, GAPDH, HADHA, HFE, HSP90B1, HSPH1, IGF2R, IGHM, IKBKE, KDSR, LINC00574, MELK, NGRN, PHGDH, PRB1,
PSMB10, PTGER4, PTK2, PTK2B, RAB21, SUGCT, TMEM258, TP53BP2, XPNPEP3, ZNF586

Gene set: CPC018 A375 6H-cycloheximide-10.0
